GSE197555 1 V 2 TRAMETINIB HUMAN
Homo sapiens, Enrichr library RummaGEO DrugPerturbations 2025

Study: GSE197555
Set type: genes differentially expressed after treatment with a drug or compound
Resource: https://rummageo.com/

Up-regulated or higher (687):
SLC16A7 SUN1 TNFRSF19 PAPSS2 ST3GAL1 ELOVL4 NUF2 CLIP2 PGPEP1 ENPP7 IFITM3 MRPL37 DCLK1 ATXN1 LRP11 SASH1 HYOU1 KLRC4-KLRK1 SPG11 MCAM TTR IARS2 SLC44A2 NIBAN1 SMYD3
SFT2D1 DEPDC1 MPG SLC7A2 PFKM SOAT1 CMBL TOX4 LAMB1 PODXL2 GHITM ATP1B3 NEK1 CADM2 TPX2 NSUN3 TOMM20 SESTD1 SPAM1 AHCYL1 STON1 ITPK1 ANP32E PPT1 SLC6A6
CTSZ P3H4 CYP1B1 SDHD DUSP22 LIN7A ATAD1 BACE1 ASH1L CAVIN2 MT2A ZBTB37 MRPL30 ELOVL5 PRG2 KRABD3 NOMO2 PCDHGC3 RPS3A JCAD AFG2B DSTYK UFL1 SLC35B2 LIPH
CHL1 GALNT2 MANF SP140L PPIC IGFL2 CTNNA1 TOB1 SELENBP1 MFN2 ITPR3 LAMP1 GOLM1 OPN3 ZNF804A KCNIP3 QSOX1 CLINT1 PCSK5 NR0B1 GASK1B CDC42SE1 EPRS1 GALNT17 ZNF516
EPHA5 DYSF SLC30A1 RGS2 NR4A3 PDE3A GDA TEKTIP1 ARHGAP4 NQO2 DIRAS1 BEGAIN ARHGEF2 TMEM144 SORL1 TNFSF12-TNFSF13 ENTREP3 ARF1 FKBP9 FAM3C PDIA4 CCDC77 PRKD3 TET1 FRMD6
APEX1 ID2 AGBL5 AGR2 TMEM106C MTAP TOR3A IFI16 HR LIMCH1 ITGA6 SLC9A1 DPM3 KLHL4 TMED4 XYLT1 HSF4 RYR2 SRXN1 VIT ATP10D ALDOC CD320 COL4A6 MPC1
ACO2 NUCKS1 PCSK2 HMX3 SESN2 GANAB FKBP10 F2RL2 CHPF BTBD10 SLC48A1 LETMD1 MIDEAS ARMCX2 TMED9 FN1 TAFA5 DAW1 TRIP6 NREP SLC6A8 MLLT11 GPX3 NEK7 TMEM245
SLC36A3 C17orf58 MAP3K13 SLC25A29 ITFG1 SLC35F5 SPRY4 KIF21A GALC MIMS2 PDE10A ZFYVE28 FBXL7 FHAD1 MORF4L2 LMAN1 VWA5A ADAM23 MDM2 KCNK2 SLC7A11 CPVL RGS10 NT5C2 LRP10
FDPS GNAS BZW1 PTTG1 ERLEC1 CRYAB ADGRG2 ACSL4 RFK NDUFA5 TSPAN8 TMTC2 SCARA5 COQ9 NOMO1 HSP90B1 RPE65 RAPH1 STC2 PPIF SEPTIN10 CALHM2 COPA ZNF106 TSC22D4
GOLT1A LRRFIP1 PSD3 VSIG2 EIF2S3 SMARCA4 MYDGF ZMPSTE24 ANAPC5 BMP6 RAB3GAP2 FAF2 SPOCK1 ARRDC4 ARMCX3 SRP72 PIGK ITGB5 FLOT1 ITGBL1 PRKAR1A NRDC MFF LGALS3BP EIF4B
CTNNAL1 SIL1 FOXF1 LANCL1 SOD2 EDEM3 SARS1 NDUFS1 BCKDHB GSTM3 GREM2 CDC42BPA TMED10 TMX3 ABCC9 OLFM1 GNS CCN5 TOMM6 GTF2H2 GSTM1 EIF4H SEC24D L1CAM SORBS2
EPHX1 ZNF841 RPL21 MLLT1 RAPGEF2 JAM3 TTC39C POLR3GL PRDX4 TNFAIP3 GUK1 STAG2 APLP2 WDFY2 DDIT3 PALMD TANC1 CTSA SLC39A8 SCARB2 DUSP4 GOLIM4 TRABD2B DOC2B SLC20A1
SHC1 MAGED2 CASP7 NCSTN GLCE PJA2 DYNC1H1 P3H2 RASSF8 SLC25A21 DCTN4 ANK3 METTL21A DECR1 SLC25A15 SLFN5 SCD LDLR PDK4 TCHP ECE1 SEMA6B KAZALD1 TRIM2 TFPI
PRR5L RBM12 FLRT2 FAM20B PTEN PMPCA QPCT SLC2A13 NAGA P3H3 HPGDS SIK2 BCL2 MFGE8 NRIP3 RPAP1 AGA PLXNA3 TAF7 HECW2 MFSD12 PHGDH NDRG4 TSPAN7 P4HB
TCEAL4 NOB1 CYP4F11 TENT5A METAP1 SLC8A1 ADGRV1 NSMF RAB20 HERPUD1 TCERG1L ETV1 PELP1 RAB31 MSX2 SRPX RASAL1 ITGA1 PITPNC1 TMEM9 RPS4Y1 COX7C HEXB CDH13 KIF20A
SCPEP1 NID2 SRGN CLTRN PISD CXXC1 KCNG1 MGAT5 KCNAB2 PDCD4 VASN KIZ CITED2 HEG1 GRPEL2 DLGAP5 SSR2 CBFB UQCRC2 TMX4 MRC1 PPFIBP1 SLC26A2 MORC4 PROC
SPTA1 CLN8 SLC25A36 EFNA3 TCEAL9 PCYOX1L ST6GALNAC4 LYPLAL1 ARHGEF6 DISP1 P3H1 HYCC1 RNPEP SDF4 POGLUT3 B2M ATAD3B SRPX2 PYURF PDE3B ARFGAP3 SUCNR1 GAS6 TMEM178B ZNF544
PCBP3 TRAPPC4 MPHOSPH9 NNT FBXL16 SEC22B OGT EFEMP1 PPP1R3C IRX2 PTPN14 NUDT16 SECISBP2L MOAP1 NOL3 GALP SMIM20 WHRN SPIRE2 ADAM15 FLYWCH2 ABL1 ZNF711 NPM1 SLF1
DCTN5 PROCA1 TGFBR1 SERPINE2 KCNH5 NDNF PHF20 ARHGAP17 SLCO4A1 GABRG1 MPP2 NEFL EPAS1 CABYR KIF15 GABRB1 NUCB2 TMEM167B WARS1 EFR3B NEK6 KCTD3 TMTC1 ADD3 INO80
NDUFB11 EMP2 STEAP1B ZKSCAN7 ELL2 ARL6IP5 ADGRD1 LDHD CKLF SLC38A2 LGALS8 ADGRG6 POLR2J3 RTL10 FKTN WLS MCTP1 LTAP1 NFIA LMAN2 ICA1 ASXL1 TMEM100 MAGED1 ZNF831
CHMP1B SLITRK5 NAMPT SPTAN1 TCEAL8 ALDH18A1 ETFDH PCID2 HSPD1 RBMS3 IMPA2 PLXNA2 PRMT7 CUL4A LIFR SIAE FGFRL1 SMPX NOL6 TRAK2 THBS3 EFHD2 TNFSF9 LIMK2 KCNE4
TSPAN13 COA6 OSMR IFI6 NTM PDE1C PNMA1 HSPA5 TXNDC5 WWC2 PRMT6 CTSC IGF2R FANCA TXNIP RAB3B DIPK1A TMC6 TRAF7 ASAP2 BEX5 MMP1 ELMOD1 SOCS3 FAM120A
CCNB2 EVI5L MARK4 KLF4 GLIS1 PTPRD CD55 AURKA TIMP1 BEX3 DDOST P4HA1 RPN2 TRAP1 ZEB2 CDK1 KIF26A GP1BB FZD1 ATP1A4 ZCCHC24 PCLAF TRMT2B PHTF2 PYGL
IVD ZSCAN18 LGI1 SH2B3 COL4A5 PDIA6 ILF2 GBA1 DELE1 PPP2R5C ALDH9A1 SH2D2A OSBPL8 APP RPL5 OSGIN1 BACE2 DDIT4 EXO1 KLHL26 CHST15 PPHLN1 PIGY SLC6A15 RHOBTB3
SNCA SPRED1 SESN3 STARD4 NES MTX3 CD109 SLC16A14 SUB1 DNER S100P MAGEA1 ASPH GSTM4 PGAP1 PLOD3 SH3KBP1 NIPAL3 RADIL GREB1 CRISPLD1 DPY19L1 PRDX5 FHDC1 GLTP
IL18R1 ERP29 DMXL2 SULT1A1 SMARCD3 SLC44A1 CTIF SCCPDH CDC25C C3orf49 CDKN2C NT5E UROD NPTX2 LARS1 TAF1D MN1 REPS1 ERC1 DTWD1 NPHP4 PPIB EID1 KNSTRN EMC1
ABCA7 GM2A EBF2 INTS6L DNAJC10 TMED3 ZNF365 CCNG1 UQCRH HPCAL1 ABCA2 NHS PLA2R1 IPPK ZNF467 CD70 ATP6AP1 PLEKHA5 SLC9A3 PDPK1 LIMA1 TMEM87A SERPINB2 DDIT4L HPSE
WIPI1 EEF1A2 ITPRIP MAN2A1 AGTPBP1 MCC BZW2 COL6A1 PCCB IL20RA AVPI1 ANTXR1

Down-regulated or lower (920):
AAK1, ABCA1, ABCC1, ABCC3, ABCC4, ABCD3, ABHD12, ABHD2, ABHD3, ABI1, ABR, ACACA, ACADVL, ACBD5, ACD, ACLY, ACP2, ACTG1, ACTR2, ADAM10, ADAM9, ADAMTS10, ADCY8, ADGRF4, ADM,
AFAP1, AFAP1L2, AFF1, AGPAT2, AGR3, AHNAK, AHNAK2, AKAP13, AKR1E2, AKT2, ALDH1A1, ALDH1A3, ALDH1B1, ALDH3A2, ALDH3B1, ALS2CL, AMIGO2, AMOTL1, AMOTL2, ANKLE2, ANKRD11, ANKRD27, ANKRD52, ANXA3, ANXA8L1,
AOPEP, AP2A1, APOC1, APOH, ARAP1, ARFGEF3, ARHGAP1, ARHGAP26, ARHGAP27, ARHGAP35, ARHGAP42, ARHGEF1, ARHGEF18, ARL13B, ARL14, ARL4C, ARMH1, ARNT2, ARPC4-TTLL3, ARPIN-AP3S2, ARPP19, ARRB1, ASAP1, ASB7, ATF3,
ATG16L1, ATG2A, ATL1, ATP1B1, ATP2A2, AXL, B3GNT7, B4GALT5, BAIAP2L2, BAZ1B, BBC3, BCAM, BCAR1, BCL2L1, BCL2L11, BCL3, BCO1, BCOR, BECN1, BICC1, BICRA, BID, BIRC2, BIRC3, BMAL2,
BMP1, BOD1L1, BOK, BPNT1, BPTF, BRD3, BTBD2, BTG1, C12orf75, C14orf119, C19orf12, C1QBP, C1QTNF1, C1RL, C1S, C22orf23, C3, C5, C8orf33, CACNA1H, CADM1, CALD1, CALM3, CAMK1D, CANT1,
CAP1, CAPN1, CAPN2, CARD10, CARMIL1, CASD1, CASTOR2, CAVIN1, CCAR2, CCDC14, CCDC47, CCDC80, CCDC85C, CCDC97, CCN2, CCND3, CCNE1, CCNY, CCT6A, CDCP1, CDH2, CDK6, CDKN1B, CDR2L, CEACAM19,
CEBPD, CEBPG, CELF1, CELSR1, CEMIP2, CEP89, CERT1, CES1, CFAP418, CFB, CFL2, CFLAR, CGN, CHCHD2, CHD3, CHMP2B, CISD3, CLCF1, CLMN, CLPTM1, CLSTN3, CLTA, CMIP, CMPK1, CNN3,
CNOT7, CNTN1, CNTNAP3C, COL27A1, COL4A1, COL4A2, COMT, COPB1, CORO1C, CORO2A, COTL1, CPA4, CPEB2, CRB3, CREBZF, CRK, CRYZ, CSF1, CSNK1D, CSRNP1, CST1, CTC1, CTDNEP1, CTNND1, CUEDC1,
CUX1, CXCR4, CYB5A, CYB5B, CYFIP1, CYFIP2, CYP2S1, CYP4F12, CYTH3, DAGLB, DAPK1, DCAF12, DCBLD1, DCBLD2, DDC, DDX17, DDX23, DDX5, DEDD2, DENND11, DENND4C, DENND5B, DEPDC7, DGAT1, DGKA,
DHX15, DIS3L, DIS3L2, DKK3, DMTN, DNAJA1, DNAJB1, DNAJB2, DNAJC12, DNAJC22, DNM1, DOCK5, DOK4, DPH1, DPP9, DSPP, DSTN, DUSP12, DUSP16, DUSP5, EDN1, EFHC2, EFR3A, EGFR, EGLN2,
EHBP1, EHBP1L1, EHD1, EHD2, EIF4G2, EIF6, ELOVL2, ELOVL7, EML1, ENAH, ENO2, ENO3, EPB41L1, EPS8L2, ERBB3, ERBIN, ETF1, ETNK1, ETS2, EVC2, EXOC3L4, EXOC6B, EXOSC6, EZR, F2R,
FA2H, FAM107B, FAM171A1, FAR1, FARP1, FARP2, FAT1, FBN2, FBXL6, FBXO17, FBXO46, FCHO1, FGA, FGD6, FGFR1, FGFR4, FGL1, FIZ1, FKBP4, FLNA, FLOT2, FOSL2, FOXP1, FRAS1, FSCN2,
FTSJ3, FYB1, FZD2, GABRA5, GABRB3, GABRE, GADD45B, GALM, GALNT1, GARRE1, GCLC, GCNT3, GDI2, GDPD5, GFPT2, GFRA1, GGACT, GINS4, GIPC1, GJA1, GJD3, GLIPR1, GLIPR2, GLIS3, GLS2,
GLYAT, GOLGA7, GPD1L, GPR161, GPR176, GPRC5A, GRAMD1A, GRAMD1B, GRAMD2B, GRB10, GRHPR, GRID2, GRWD1, GSDMD, GSDME, GTF2I, H1-0, H2AJ, HABP4, HACD2, HAUS6, HDHD3, HEATR3, HGH1, HIF1A,
HIP1, HKDC1, HMGCS1, HMOX1, HNF1B, HNRNPUL1, HNRNPUL2, HOXC13, HOXD9, HP1BP3, HPGD, HRNR, HSPA2, HSPH1, HTR1D, HUNK, HUWE1, ID3, IFFO2, IGF1R, IGF2BP1, IGFBP6, IGSF10, IGSF3, IKBKE,
IL18, IL1R1, IL6ST, INA, INAVA, INTS8, IQSEC1, IRAK2, IRF1, IRGQ, IRS1, ITGA3, ITGB4, ITIH5, JAK1, JARID2, JDP2, JMJD6, JPT2, KANK2, KANSL1, KCNH8, KCNK6, KDELR1, KDM3A,
KDM6B, KIF13A, KIF13B, KIF1C, KIF21B, KIFC2, KIRREL3, KLF6, KLHDC4, KLHDC7A, KLHL29, KRT16, KRT8, KRT80, KSR1, LACTB, LACTB2, LAMA4, LAMB3, LAMC2, LASP1, LDHAL6B, LFNG, LGSN, LHFPL2,
LHX8, LLGL2, LMCD1, LMO4, LMO7, LMTK2, LMTK3, LOXL2, LPAR1, LPCAT1, LPP, LRFN1, LRP6, LRRC37A2, LRRC8A, LRRFIP2, LRRK1, LRRN2, LSM14A, LSR, LTBP1, LURAP1L, LYN, LZTS3, MACF1,
MAGEA6, MAP1LC3A, MAP3K10, MAP3K12, MAP3K14, MAP3K21, MAP3K9, MAP7D2, MARCKS, MAVS, MB21D2, MBOAT7, MCM4, MCU, MED13L, MED25, MEF2A, MEGF9, MELTF, METAP1, METTL16, MGAT5B, MGLL, MICAL2, MICAL3,
MICOS10-NBL1, MINK1, MISP, MITF, MLKL, MLPH, MLXIP, MMP24, MMP24OS, MRAS, MRC2, MRTFA, MRTFB, MTCL1, MTCL3, MTHFD1L, MTMR11, MTSS2, MUS81, MVP, MXRA7, MYBBP1A, MYD88, MYH10, MYLK,
MYO15B, MYO18A, MYO1B, MYO1E, MYO5A, MYO5C, MYOF, MYORG, MYRF, NAAA, NADSYN1, NAGK, NAPRT, NBEAL2, NCOA3, NCOR1, NDRG1, NDST1, NEO1, NFKB2, NFKBIB, NHSL3, NINL, NIPSNAP2, NKX2-5,
NLRP2B, NOL11, NOL6, NOTCH1, NOXA1, NPC1, NPTN, NPTX1, NR3C1, NR5A2, NRBP1, NRG1, NRP1, NRP2, NSF, NSFL1C, NTRK3, NTS, NUAK2, NUDT19, NUP107, NUP160, NUP85, NUP98, NUTF2,
OBSL1, OPTN, ORAI2, OSBP2, OTUD4, PABIR2, PABPC5, PADI1, PAFAH1B1, PAK4, PALLD, PAPLN, PAQR5, PARD3, PARD6B, PARP12, PATJ, PATL1, PCBD1, PCDH9, PCGF5, PDCD6IP, PDGFD, PDK2, PDXK,
PDZD8, PDZK1, PDZK1IP1, PEA15, PEAK1, PEG10, PEPD, PER2, PFKFB3, PFKP, PGAP2, PHC3, PHLDA3, PHLDB2, PICALM, PIEZO2, PIKFYVE, PLAAT3, PLAAT4, PLAU, PLCB4, PLCE1, PLD2, PLD3, PLEKHG2,
PLEKHG3, PLK2, PLOD2, PLPP3, PLS3, PLXNB1, PLXNC1, PLXND1, PMEPA1, PNMA2, PNPO, PNRC1, POF1B, POLR1A, PON2, POTEF, POU1F1, PPARG, PPFIA1, PPFIBP2, PPL, PPM1L, PPME1, PPP1R13L, PPP1R16B,
PPP1R21, PPP3CA, PPP4R1, PPP4R3B, PPP6R1, PRAG1, PRAME, PREX1, PRKD2, PRKDC, PRMT1, PROSER2, PRPF38B, PRPF8, PRR12, PRXL2A, PSAPL1, PSEN1, PSMD8, PSME3, PSME4, PSMF1, PSPH, PTBP3, PTK2,
PTPN6, PTPRF, PTPRJ, PTPRK, PTPRS, PUS7, PVR, PXDN, PYDC1, RAB10, RAB11A, RAB11FIP5, RAB15, RAB1B, RAB27B, RAB2A, RAB5C, RARB, RASGEF1A, RASSF2, RASSF7, RBM15, RBM24, RBM42, RBM47,
RBPMS, RCC2, RDX, RECQL4, REXO2, RFPL4A, RHCG, RHOU, RHPN2, RIC8B, RIMKLB, RMP64, RNASE1, RNASE12, RND3, RNF10, RNF111, RNF121, RNF145, RNF157, RNF213, RNF34, RNF38, ROCK2, RPE,
RPS6KA4, RSU1, RUSC2, S1PR3, SACK1A, SAMD11, SAMD4B, SANBR, SAP30BP, SCN8A, SCRN1, SDC1, SDC4, SEC14L1, SEMA3B, SEMA3C, SEPTIN2, SERINC2, SERPINB1, SERTAD1, SETD7, SF3B2, SGCE, SH3BP4, SH3D19,
SHANK2, SHARPIN, SHKBP1, SIAH2, SIN3A, SIPA1L2, SIPA1L3, SIRPA, SLBP, SLC16A5, SLC22A5, SLC27A2, SLC29A3, SLC2A1, SLC41A2, SLC45A4, SLC52A2, SLC52A3, SLC66A3, SLC67A1, SLC7A7, SLC9A8, SLCO1B1, SLCO1B3, SLCO1B3-SLCO1B7,
SLCO3A1, SLTM, SMAD3, SMARCC1, SMG6, SMIM29, SMOX, SMU1, SMURF2, SMYD5, SNAP25, SNORC, SNTB2, SNX6, SP3, SPATS2L, SPDL1, SPRED3, SPTB, SQLE, SRC, SRF, SRR, SRSF1, SRSF2,
STAT1, STAT3, STAT6, STEAP2, STEAP3, STIM1, STK24, STK38, STOM, STRN4, SUMF2, SUPT5H, SWAP70, SYMPK, SYNC, SYNDIG1, SYNJ2, TACC1, TADA3, TAF11L11, TAF6, TANC2, TANK, TATDN2, TAX1BP3,
TBC1D16, TBC1D2, TBC1D8, TBX18, TBX20, TCF20, TCIM, TCIRG1, TCP11L1, TES, TET3, TFPI2, TGFB2, TGFBR2, TGIF1, THBS1, TIMM50, TIPARP, TJP1, TLCD2, TM2D2, TM4SF20, TMEM109, TMEM127, TMEM184A,
TMEM248, TMEM38A, TMEM44, TMEM65, TMOD3, TNFAIP1, TNFAIP2, TNFRSF12A, TNFRSF9, TNIP1, TNS3, TOMM40, TOP6BL, TP53, TP53I3, TPBG, TPM1, TPM4, TRAM1, TRAM2, TRIM25, TRIM29, TRIM9, TRIOBP, TRNP1,
TSEN34, TSHZ3, TSKU, TSPAN15, TSPYL5, TSR1, TTC39A, TTC7A, TTYH3, TUBA4A, TUBB, TUBB2A, TUBB6, TWIST1, U2AF2, UACA, UBA2, UBAP2, UBD, UBE2G1, UBE2Z, UCP2, UGDH, UGT2B15, UMPS,
UQCRFS1, USP54, USP6NL, USP9X, USP9Y, UST, VASP, VAV3, VCP, VDAC2, VEZT, VMP1, VOPP1, WBP1L, WDR48, WDR81, WIPF1, WTIP, WWC1, WWC3, WWTR1, XAGE1A, XPR1, YME1L1, YWHAE,
YWHAH, YWHAQ, YWHAZ, ZBED5, ZBTB4, ZBTB45, ZC3H18, ZC3H3, ZDHHC13, ZDHHC16, ZFAND5, ZFP36, ZFP41, ZFP57, ZNF185, ZNF217, ZNF641, ZNF706, ZNFX1, ZZEF1
